CPC016 A375 6H-clofarabine-10.0
Homo sapiens, Enrichr library LINCS L1000 Chem Pert

Set type: genes differentially expressed after treatment with a drug or compound
Resource: https://clue.io/

Up-regulated or higher (114):
- ABCD3 (ATP binding cassette subfamily D member 3)
- ADCYAP1 (adenylate cyclase activating polypeptide 1)
- ADH5 (alcohol dehydrogenase 5 (class III), chi polypeptide)
- ADRA2B (adrenoceptor alpha 2B)
- AK2 (adenylate kinase 2)
- AKR1B1 (aldo-keto reductase family 1 member B)
- ALDH7A1 (aldehyde dehydrogenase 7 family member A1)
- AMDHD2 (amidohydrolase domain containing 2)
- ANO10 (anoctamin 10)
- ANXA11 (annexin A11)
- AP2S1 (adaptor related protein complex 2 subunit sigma 1)
- APEH (acylaminoacyl-peptide hydrolase)
- APOC1 (apolipoprotein C1)
- APOE (apolipoprotein E)
- APPBP2 (amyloid beta precursor protein binding protein 2)
- AQP1 (aquaporin 1 (Colton blood group))
- ARHGAP33 (Rho GTPase activating protein 33)
- ARHGAP35 (Rho GTPase activating protein 35)
- ARID5B (AT-rich interaction domain 5B)
- ARL4A (ARF like GTPase 4A)
- ARL6IP4 (ARF like GTPase 6 interacting protein 4)
- ASIC2 (acid sensing ion channel subunit 2)
- ATP11A (ATPase phospholipid transporting 11A)
- ATP1A1 (ATPase Na+/K+ transporting subunit alpha 1)
- ATP2A3 (ATPase sarcoplasmic/endoplasmic reticulum Ca2+ transporting 3)
- ATP2B3 (ATPase plasma membrane Ca2+ transporting 3)
- ATP2C1 (ATPase secretory pathway Ca2+ transporting 1)
- ATXN2L (ataxin 2 like)
- AURKA (aurora kinase A)
- BAP1 (BRCA1 associated deubiquitinase 1)
- BCLAF1 (BCL2 associated transcription factor 1)
- BRWD1 (bromodomain and WD repeat domain containing 1)
- BZW1 (basic leucine zipper and W2 domains 1)
- C11orf71 (chromosome 11 open reading frame 71)
- CA14 (carbonic anhydrase 14)
- CACNG4 (calcium voltage-gated channel auxiliary subunit gamma 4)
- CACNG5 (calcium voltage-gated channel auxiliary subunit gamma 5)
- CARMIL1 (capping protein regulator and myosin 1 linker 1)
- CASP6 (caspase 6)
- CCDC59 (coiled-coil domain containing 59)
- CCL25 (C-C motif chemokine ligand 25)
- CCR9 (C-C motif chemokine receptor 9)
- CD44 (CD44 molecule (IN blood group))
- CD6 (CD6 molecule)
- CDC27 (cell division cycle 27)
- CDC40 (cell division cycle 40)
- CENPS (centromere protein S)
- CEP72 (centrosomal protein 72)
- CHD7 (chromodomain helicase DNA binding protein 7)
- CHD8 (chromodomain helicase DNA binding protein 8)
- CHMP6 (charged multivesicular body protein 6)
- COPZ2 (coat protein complex I subunit zeta 2)
- DDB2 (damage specific DNA binding protein 2)
- DGCR11 (DiGeorge syndrome critical region gene 11)
- DKK3 (dickkopf Wnt signaling pathway inhibitor 3)
- DNAAF2 (dynein axonemal assembly factor 2)
- DR1 (down-regulator of transcription 1)
- DSG2 (desmoglein 2)
- ELAC2 (elaC ribonuclease Z 2)
- ELAVL2 (ELAV like RNA binding protein 2)
- EN1 (engrailed homeobox 1)
- ENC1 (ectodermal-neural cortex 1)
- FAIM (Fas apoptotic inhibitory molecule)
- FMO2 (flavin containing dimethylaniline monoxygenase 2)
- FOXC2 (forkhead box C2)
- FUBP1 (far upstream element binding protein 1)
- FUT3 (fucosyltransferase 3 (Lewis blood group))
- GABRB3 (gamma-aminobutyric acid type A receptor subunit beta3)
- GPR107 (G protein-coupled receptor 107)
- GPR22 (G protein-coupled receptor 22)
- GRM5 (glutamate metabotropic receptor 5)
- GYPA (glycophorin A (MNS blood group))
- GYS1 (glycogen synthase 1)
- GZMA (granzyme A)
- H2AC11 (H2A clustered histone 11)
- H4C4 (H4 clustered histone 4)
- HEMK1 (HemK methyltransferase 1, mitochondrial release factors N(5)-glutamine)
- HESX1 (HESX homeobox 1)
- HNF4G (hepatocyte nuclear factor 4 gamma)
- HNRNPAB (heterogeneous nuclear ribonucleoprotein A/B)
- HOMER2 (homer scaffold protein 2)
- HYMAI (hydatidiform mole associated and imprinted)
- IGHM (immunoglobulin heavy constant mu)
- JPT2 (Jupiter microtubule associated homolog 2)
- LAP3 (leucine aminopeptidase 3)
- LDAH (lipid droplet associated hydrolase)
- LOC100505650
- LRPAP1 (LDL receptor related protein associated protein 1)
- MAP2K5 (mitogen-activated protein kinase kinase 5)
- MPC2 (mitochondrial pyruvate carrier 2)
- NABP1 (nucleic acid binding protein 1)
- NOS3 (nitric oxide synthase 3)
- NR1H2 (nuclear receptor subfamily 1 group H member 2)
- NRP1 (neuropilin 1)
- P4HTM (prolyl 4-hydroxylase, transmembrane)
- PHKB (phosphorylase kinase regulatory subunit beta)
- PPIL2 (peptidylprolyl isomerase like 2)
- PRCP (prolylcarboxypeptidase)
- PTPRF (protein tyrosine phosphatase receptor type F)
- RAMP2 (receptor activity modifying protein 2)
- REX1BD (required for excision 1-B domain containing)
- SMNDC1 (survival motor neuron domain containing 1)
- SMYD3 (SET and MYND domain containing 3)
- STXBP1 (syntaxin binding protein 1)
- TCERG1 (transcription elongation regulator 1)
- TCP10L3 (t-complex 10 like 3 (pseudogene))
- TCTN3 (tectonic family member 3)
- UBE2C (ubiquitin conjugating enzyme E2 C)
- UBQLN2 (ubiquilin 2)
- UGGT1 (UDP-glucose glycoprotein glucosyltransferase 1)
- UTP14A (UTP14A small subunit processome component)
- XK (X-linked Kx blood group antigen, Kell and VPS13A binding protein)
- ZNF148 (zinc finger protein 148)
- ZNF586 (zinc finger protein 586)

Down-regulated or lower (26):
- ANK1 (ankyrin 1)
- ASF1A (anti-silencing function 1A histone chaperone)
- CCL5 (C-C motif chemokine ligand 5)
- CEND1 (cell cycle exit and neuronal differentiation 1)
- CIB2 (calcium and integrin binding family member 2)
- CRYBB1 (crystallin beta B1)
- CTNNA1 (catenin alpha 1)
- DAXX (death domain associated protein)
- DEGS1 (delta 4-desaturase, sphingolipid 1)
- EGFR (epidermal growth factor receptor)
- EIF4G1 (eukaryotic translation initiation factor 4 gamma 1)
- ELMO1 (engulfment and cell motility 1)
- ERC2-IT1 (ERC2 intronic transcript 1)
- FRMPD4 (FERM and PDZ domain containing 4)
- HROB (homologous recombination factor with OB-fold)
- LHCGR (luteinizing hormone/choriogonadotropin receptor)
- LOX (lysyl oxidase)
- LSR (lipolysis stimulated lipoprotein receptor)
- MYL9 (myosin light chain 9)
- OGT (O-linked N-acetylglucosamine (GlcNAc) transferase)
- OXCT1 (3-oxoacid CoA-transferase 1)
- RFPL2 (ret finger protein like 2)
- SIKE1 (suppressor of IKBKE 1)
- SPINK2 (serine peptidase inhibitor Kazal type 2)
- STAT5B (signal transducer and activator of transcription 5B)
- TCF7 (transcription factor 7)
